Gene list: CPC006 HT29 24H-BRD-K45399554-10.0
Species: Homo sapiens
Database: Enrichr library LINCS L1000 Chem Pert
Set type: genes differentially expressed after treatment with a drug or compound
Resource: https://clue.io/

Up-regulated or higher (181):
ACP1, ACP2, ACTG1, ACTN2, ADAM10, ADAMTS5, ADCY2, ADCYAP1, ADD3, ADH5, AK2, AKR1C2, ALG12, ANKRD12, ANP32A, AOX1, APEH, APOE, APOOL, ARHGEF3, ARID4B, ASRGL1, ATN1, ATP11B, BCL6,
BICRAL, BRD3OS, BTF3P11, BUB1, C2CD5, C5, CACNA1D, CACNB2, CACYBP, CAPN10, CARD10, CASP1, CASP10, CASP6, CAT, CAV2, CBLL1, CCDC144A, CCKAR, CCL25, CCNA2, CCR9, CD40, CD81, CDC14A,
CDH3, CDHR1, CEP76, CFH, CFLAR, CFP, CGGBP1, CHN2, CHRNA9, CLN3, CLN5, CNTN1, COLGALT2, CORO2B, CORT, COTL1, CPA4, CPD, CRBN, CREB1, CRTAP, CSDE1, CTRB2, CYP2J2, DAPK1,
DCAF10, DCK, DDX18, DEFB1, DENND2D, DGLUCY, DIO3, DMRT1, DNAH9, DNMT3L, DSE, DSG1, EDEM3, EFNB1, ENDOU, EOLA1, EP300, EPN2, EPOR, ERGIC3, ERLIN1, ESR1, ETV2, EZH1, FAM168B,
FAM3A, FAM53C, FBXL12, FBXL6, FBXO11, FDFT1, FOXF1, FOXRED2, FSCN1, GATD3, GCAT, GCFC2, GDI2, GFI1, GPRASP1, GRID2, GRM4, GRM7, GTSE1, HCG9, HCRTR2, HDAC1, HEMK1, HLF, HSD17B11,
IGF1R, IL17RC, ITGB5, JPT2, JUN, KLHDC2, LIMCH1, LINC03124, MAIP1, MARS1, MNAT1, MPC2, MPIG6B, NOTCH1, NPRL3, PDLIM1, PKP3, PLCE1, PLS1, PMM2, POLD4, PPARG, PRKAG2, PROS1, PTK2B,
REEP5, RPA2, RPS6KA1, RRP8, RSU1, SDHAF3, SIRT3, SLC27A3, SMC1A, SNCA, SORBS3, SPPL2B, SQLE, SSBP2, STIMATE, TBC1D1, THAP11, TKFC, TMEM39B, TRAP1, TRIM13, TRIM2, TRMO, TTC23, UNC93B1,
USP14, UTP25, VAV3, VWA7, YJU2, ZNF132

Down-regulated or lower (251):
ACTR5 APPBP2 EMP3 ANKRD12 ANXA5 ARMC8 TOR1A CNIH1 ADCK2 BZW1 GFI1B ANXA3 ACTB BRD4 COL5A1 GTPBP4 ARSB SMC4 CDC42EP3 ADGRE3 ARHGAP26 ARAP3 EIF4EBP1 ARIH2 TEDC2
GMIP GOLGA7 AMH GNAS CYP3A4 BACH1 LINC01558 GAS2 GPR25 DDOST ADCY1 AGGF1 MRM2 ATP6V1D LHX1 SLC37A4 FUT2 FRAT1 WASF3 GNPDA1 EPHA4 CD6 TAFAZZIN NUP133 CNTLN
CENPA AP4S1 ADAM5 KHDC4 GPM6A DNAAF1 GPATCH3 CES3 EED C7 FRAT2 COX6A1 COX5B CHST3 CACNG2 GK CDKL5 RPN1 ELF5 ADAMTS7 ITGB5 FERMT2 BABAM2 H2AC4 IL1R1
NR1H2 ACOT13 GDF2 CD86 WNT6 IL1B HNRNPC CETP LHFPL6 FXYD3 CNOT4 GABRG2 HAL TIMM10B ANKRD27 QTMAN CRYAB CIAO3 CASP7 DCAKD GUCY1A2 CLSTN1 COL4A6 EPS8L2 ELMO1
ASB1 NENF ATN1 H2AC6 CDC14A LSR TFDP1 DENND5A PTPN21 BDH1 BCL6 PSME2 ARHGEF40 ALAD ALOX12B GORASP2 ATP2B4 MAP3K12 FLJ11292 CD47 ASTN1 GIP TGFBR2 ANKLE2 BTN3A1
RALA EIF4G1 KIFBP CYP2C9 CDK10 FUBP1 GUCA2B H2BC5 GRK3 FOXG1 ADAM3A APAF1 FLAD1 AURKA CACNG1 FGF18 PIP4K2B COA1 TENT5A JMJD6 GAS7 CDH18 CASK FGFR3 APP
BAD DOT1L NTRK2 HIVEP2 RECK PRKCD ABHD2 DUSP3 DEGS1 ASNS HCN2 DBN1 CALU AKAP8L H2BC9 LAGE3 CDC16 MYL9 ATP8B4 ESRRA CNGB3 AMBRA1 CCL22 FCAR SHLD2
GTF2A1 ARHGEF10 DNASE1L1 CIITA SACK1E EPB41L1 GPLD1 EGFL6 ADGRA2 TIMM17B ACRV1 ALOX12 FOLH1 HAMP GARNL3 GABPB1 FIRRM ATP5MJ STAT5B DYNC1H1 KIF14 BTD ANKHD1 EML3 SATB1
CD84 ARL1 AEBP1 LRRC41 ALOX5 ZC2HC1C ACTA1 CTTN CDC123 DLX4 BDH2 CHRNA4 HOXC4 MACF1 GPX7 CHD9 H2AC8 ARHGDIB PTPRC DAXX ADRB2 AMD1 IKBKE ARID3A CLDN11
CLEC5A ANKRD36BP2 PRUNE1 PPP1R13B ASXL1 CDHR5 ENOPH1 CENPC FGFR2 ZNF862 HROB LDAH WASHC3 UBE2A ADAM12 CACNA1I BBLN GRIA3 APOA1 ATP6V1A CCNK BCAP29 DLEC1 OXCT1 GNB3
CLDN9
